CPC019 MCF7 6H-BRD-K31856043-10.0
Homo sapiens, Enrichr library LINCS L1000 Chem Pert

Set type: genes differentially expressed after treatment with a drug or compound
Resource: https://clue.io/

Up-regulated or higher (67):
IGSF3 SLC27A3 RELB HUS1 ADH5 DKFZP434A062 CACYBP THAP1 JAG2 TMT1A AP1S1 PLPBP ARID4B GOLGA2 CMAS LAMB4 PLCE1 DICER1 PRKCI EHMT1 ISYNA1 MTCL1 IL6ST HUNK TDRD3
ASB4 OPRM1 ANGPT2 CPNE3 ALPK3 PRY CDC14B IGF1R CALCRL MELK ASRGL1 YME1L1 CMPK1 GPRASP3 PYGL PRPF4 ATP6V0A1 AAK1 XK CCL5 BTF3P11 TMEM258 IFT81 AURKA CEP76
KAZN DNTTIP2 GALR1 KHDRBS3 NR3C1 HSPH1 CLCNKB ENPP1 CDC20 SLC26A1 PTK2B TGFBR2 PCLAF EDA ZNF10 MPP3 ATP6V0E1

Down-regulated or lower (23):
- ABHD4 (abhydrolase domain containing 4, N-acyl phospholipase B)
- ADRB3 (adrenoceptor beta 3)
- ARFIP1 (ARF interacting protein 1)
- ASIC2 (acid sensing ion channel subunit 2)
- ATF7IP (activating transcription factor 7 interacting protein)
- BAHCC1 (BAH domain and coiled-coil containing 1)
- BBS4 (Bardet-Biedl syndrome 4)
- BLK (BLK proto-oncogene, Src family tyrosine kinase)
- CASP1 (caspase 1)
- CDK6 (cyclin dependent kinase 6)
- CHRNG (cholinergic receptor nicotinic gamma subunit)
- DYRK1B (dual specificity tyrosine phosphorylation regulated kinase 1B)
- FBLN1 (fibulin 1)
- GARRE1 (granule associated Rac and RHOG effector 1)
- GATA3 (GATA binding protein 3)
- GM2A (ganglioside GM2 activator)
- GOLGA1 (golgin A1)
- HLA-DRA (major histocompatibility complex, class II, DR alpha)
- LPGAT1 (lysophosphatidylglycerol acyltransferase 1)
- PDE4DIP (phosphodiesterase 4D interacting protein)
- PPIL2 (peptidylprolyl isomerase like 2)
- RFC5 (replication factor C subunit 5)
- SPEN (spen family transcriptional repressor)
